Organism: Homo sapiens
Source: Harmonizome dataset Carcinogenome Chemical Perturbation Carcinogenicity Signatures
Set type: small molecule perturbation
Association: gene-small molecule perturbation associations by differential expression of gene following small molecule perturbation
Measurement: gene expression by L1000 assay

Increased expression (30):
ABCC5, STK10, NFATC4, PPARG, ANO1, P4HTM, TBP, TIMM9, E2F2, RAB11FIP1, CCNF, S1PR2, DYNLT3, PRKCH, RRS1, DCUN1D4, LSP1, ZNF761, STIMATE, FPGS, SSBP2, FFAR2, TMEM121, SHOC2, SMARCD2,
RNFT2, LOC100533997, RPS6KA1, MAGEA2B, CD302

Decreased expression (30):
PCNA, CCNB2, SLC7A5, VAT1, TARBP1, HSD17B11, ATP6V1D, RAI14, NUP85, TENT4A, EDN1, YME1L1, SNX11, CCNB1, CTSD, ST6GALNAC2, MAP4K4, HMGCS1, LDHD, EXT1, EPHA4, CHAC1, OXA1L, ARNT2, CASP7,
IFNAR1, TCEAL4, IRS1, RGS18, HTRA1

Set: CRCGN013_HEPG2_24H:J16
DMSO perturbation at 24 h in HEPG2 (Carcinogenome)
